CPC012 ASC 24H-BRD-K56196992-10.0
Homo sapiens, Enrichr library LINCS L1000 Chem Pert

Set type: genes differentially expressed after treatment with a drug or compound
Resource: https://clue.io/

Up-regulated or higher (113):
ELK1, BAX, WWC2, C6orf120, ARHGAP11A, ARG2, CXCR6, FNDC4, DTL, ATXN2L, DCTN5, ASMTL, ADCY9, CTSB, DECR2, PRNP, LEPR, CNKSR1, EPS8L1, FERMT2, CRISP1, EIF1AX, APLP1, CSGALNACT2, CTNNAL1,
EP400, ARHGEF18, CASP6, SPP1, ARID1A, RETREG2, PRKCI, HSPH1, DAG1, ALPK1, BATF, DLGAP4, IGHM, DRD1, BIN3-IT1, ITGA2B, TMEM106C, CDC25A, ITIH4, DSG2, ANK1, CARMIL1, GTF2F1, PROS1, MIF,
EHD4, ADARB1, HEG1, AKAP7, CD44, PGM1, IGSF3, CDKN2D, ESS2, CDK2, CRAT, CRYGB, KAT8, TRIM2, MSH6, PTK2B, KCNK15, AOX1, KIAA0319L, LONP2, ARFGAP1, CD163, CSF2RA, CDC14B, ABCC8,
CRYGC, COMMD4, DPM2, KANSL1L, CBFA2T2, NOX4, ZNF132, ASIC2, ENPP1, CLPX, FRMPD1, IQGAP1, FOSL1, ADAM17, NAXD, COPS7B, PCM1, MAB21L1, DDAH1, ITGB2, ATF7IP, ECPAS, APOBR, LAMP2, CREBL2,
FOXC2, POGLUT2, APAF1, AKAP13, GSDME, AKT1, ATP2B1, ITGB5, B3GALT2, ADAR, GNAI3, PPIL2, APLNR

Down-regulated or lower (67):
- RPS6 (ribosomal protein S6)
- PYGL (glycogen phosphorylase L)
- FAM215A (family with sequence similarity 215 member A)
- PPAN (peter pan homolog)
- GNAO1 (G protein subunit alpha o1)
- GAP43 (growth associated protein 43)
- IARS2 (isoleucyl-tRNA synthetase 2, mitochondrial)
- ABHD17A (abhydrolase domain containing 17A, depalmitoylase)
- PTPN1 (protein tyrosine phosphatase non-receptor type 1)
- BRD4 (bromodomain containing 4)
- HTR3A (5-hydroxytryptamine receptor 3A)
- REEP4 (receptor accessory protein 4)
- BCR (BCR activator of RhoGEF and GTPase)
- NPEPL1 (aminopeptidase like 1)
- SYNRG (synergin gamma)
- BTBD3 (BTB domain containing 3)
- CHEK1 (checkpoint kinase 1)
- BAD (BCL2 associated agonist of cell death)
- EGF (epidermal growth factor)
- ASGR2 (asialoglycoprotein receptor 2)
- CCKAR (cholecystokinin A receptor)
- G3BP2 (G3BP stress granule assembly factor 2)
- ADAMTS6 (ADAM metallopeptidase with thrombospondin type 1 motif 6)
- RPA1 (replication protein A1)
- MMP2 (matrix metallopeptidase 2)
- IFNA2 (interferon alpha 2)
- FNDC3A (fibronectin type III domain containing 3A)
- NUCB2 (nucleobindin 2)
- FERMT2 (FERM domain containing kindlin 2)
- CCDC81 (coiled-coil domain containing 81)
- PIK3C2B (phosphatidylinositol-4-phosphate 3-kinase catalytic subunit type 2 beta)
- ZNHIT2 (zinc finger HIT-type containing 2)
- SOX11 (SRY-box transcription factor 11)
- GINS1 (GINS complex subunit 1)
- RREB1 (ras responsive element binding protein 1)
- GAS8-AS1 (GAS8 antisense RNA 1)
- APOA1 (apolipoprotein A1)
- FKBP1A (FKBP prolyl isomerase 1A)
- ADAM3A (ADAM metallopeptidase domain 3A (pseudogene))
- IL1A (interleukin 1 alpha)
- URI1 (URI1 prefoldin like chaperone)
- STAT5B (signal transducer and activator of transcription 5B)
- IGFBP1 (insulin like growth factor binding protein 1)
- TP53BP2 (tumor protein p53 binding protein 2)
- JMJD6 (jumonji domain containing 6, arginine demethylase and lysine hydroxylase)
- ALDH18A1 (aldehyde dehydrogenase 18 family member A1)
- RAB11B (RAB11B, member RAS oncogene family)
- DUSP4 (dual specificity phosphatase 4)
- ATXN7L1 (ataxin 7 like 1)
- SH3BP5 (SH3 domain binding protein 5)
- RFX5 (regulatory factor X5)
- DICER1 (dicer 1, ribonuclease III)
- ALAD (aminolevulinate dehydratase)
- PKLR (pyruvate kinase L/R)
- TIMM17B (translocase of inner mitochondrial membrane 17B)
- CRYZ (crystallin zeta)
- HSPA13 (heat shock protein family A (Hsp70) member 13)
- CBS (cystathionine beta-synthase)
- APOC4 (apolipoprotein C4)
- GDI2 (GDP dissociation inhibitor 2)
- CTNND1 (catenin delta 1)
- PPP1R14B (protein phosphatase 1 regulatory inhibitor subunit 14B)
- KNL1 (kinetochore scaffold 1)
- APOBEC3G (apolipoprotein B mRNA editing enzyme catalytic subunit 3G)
- AMD1 (adenosylmethionine decarboxylase 1)
- FZD1 (frizzled class receptor 1)
- DDX49 (DEAD-box helicase 49)
